# GSE129811 1 V 0 NIACIN HUMAN

Organism: Homo sapiens
Source: Enrichr library RummaGEO DrugPerturbations 2025
Set type: genes differentially expressed after treatment with a drug or compound
Resource: https://rummageo.com/

Up-regulated or higher (10):
FAT1, SLC22A31, FRMPD2, KLHDC7B, ACRV1, ZNF8, ADA2, PRUNE2, TGIF2, CCDC197

Study: GSE129811
